Organism: Homo sapiens
Source: Harmonizome dataset Tahoe Therapeutics Tahoe 100M Perturbation Atlas
Set type: drug perturbation
Association: gene-drug perturbation associations by differential expression of gene following drug perturbation
Measurement: gene expression by RNA-seq

Increased expression (100):
- PSD3 (pleckstrin and Sec7 domain containing 3)
- DST (dystonin)
- HSPA5 (heat shock protein family A (Hsp70) member 5)
- HSP90AB1 (heat shock protein 90 alpha family class B member 1)
- HSP90B1 (heat shock protein 90 beta family member 1)
- SEMA3A (semaphorin 3A)
- TMSB4X (thymosin beta 4 X-linked)
- MACF1 (microtubule actin crosslinking factor 1)
- CD44 (CD44 molecule (IN blood group))
- CANX (calnexin)
- TM4SF1 (transmembrane 4 L six family member 1)
- FMNL2 (formin like 2)
- AHNAK (AHNAK nucleoprotein)
- DPYD (dihydropyrimidine dehydrogenase)
- CAPRIN2 (caprin family member 2)
- VCL (vinculin)
- WWTR1 (WW domain containing transcription regulator 1)
- KTN1 (kinectin 1)
- EEF1A1 (eukaryotic translation elongation factor 1 alpha 1)
- GBE1 (1,4-alpha-glucan branching enzyme 1)
- RUNX1 (RUNX family transcription factor 1)
- PLEKHA4 (pleckstrin homology domain containing A4)
- BCAR3 (BCAR3 adaptor protein, NSP family member)
- BIRC3 (baculoviral IAP repeat containing 3)
- ERRFI1 (ERBB receptor feedback inhibitor 1)
- SPAG9 (sperm associated antigen 9)
- STAT1 (signal transducer and activator of transcription 1)
- DYNC1H1 (dynein cytoplasmic 1 heavy chain 1)
- APP (amyloid beta precursor protein)
- HDAC9 (histone deacetylase 9)
- TP63 (tumor protein p63)
- UBC (ubiquitin C)
- EIF2AK2 (eukaryotic translation initiation factor 2 alpha kinase 2)
- CALR (calreticulin)
- SP100 (SP100 nuclear body protein)
- DNAJC5 (DnaJ heat shock protein family (Hsp40) member C5)
- NFAT5 (nuclear factor of activated T cells 5)
- SDCCAG8 (SHH signaling and ciliogenesis regulator SDCCAG8)
- IL1RAPL1 (interleukin 1 receptor accessory protein like 1)
- HNRNPU (heterogeneous nuclear ribonucleoprotein U)
- APLP2 (amyloid beta precursor like protein 2)
- PDIA4 (protein disulfide isomerase family A member 4)
- TTC3 (tetratricopeptide repeat domain 3)
- DOCK11 (dedicator of cytokinesis 11)
- PARP14 (poly(ADP-ribose) polymerase family member 14)
- HDLBP (high density lipoprotein binding protein)
- CADM2 (cell adhesion molecule 2)
- ENO1 (enolase 1)
- RAB27B (RAB27B, member RAS oncogene family)
- PRELID2 (PRELI domain containing 2)
- RAD51B (RAD51 paralog B)
- RAI1 (retinoic acid induced 1)
- SDC4 (syndecan 4)
- SMYD3 (SET and MYND domain containing 3)
- RPL26 (ribosomal protein L26)
- HIVEP3 (HIVEP zinc finger 3)
- GOLGB1 (golgin B1)
- TPM3 (tropomyosin 3)
- RERE (arginine-glutamic acid dipeptide repeats)
- MYH9 (myosin heavy chain 9)
- SLCO1B3 (solute carrier organic anion transporter family member 1B3)
- BIRC2 (baculoviral IAP repeat containing 2)
- NAP1L1 (nucleosome assembly protein 1 like 1)
- BNIP3L (BCL2 interacting protein 3 like)
- PRKDC (protein kinase, DNA-activated, catalytic subunit)
- DSCAM (DS cell adhesion molecule)
- RNF213 (ring finger protein 213)
- ARHGAP5 (Rho GTPase activating protein 5)
- CXCL8 (C-X-C motif chemokine ligand 8)
- SFTPA2 (surfactant protein A2)
- H1-0 (H1.0 linker histone)
- PDE10A (phosphodiesterase 10A)
- NR2F1 (nuclear receptor subfamily 2 group F member 1)
- ZSWIM6 (zinc finger SWIM-type containing 6)
- IQCJ-SCHIP1 (IQCJ-SCHIP1 readthrough)
- NFKBIA (NFKB inhibitor alpha)
- HSP90AA1 (heat shock protein 90 alpha family class A member 1)
- SMURF2 (SMAD specific E3 ubiquitin protein ligase 2)
- RPS3 (ribosomal protein S3)
- ANKRD36 (ankyrin repeat domain 36)
- PPP1R15A (protein phosphatase 1 regulatory subunit 15A)
- GNGT1 (G protein subunit gamma transducin 1)
- MYOF (myoferlin)
- HSPA8 (heat shock protein family A (Hsp70) member 8)
- OAS3 (2'-5'-oligoadenylate synthetase 3)
- NPM1 (nucleophosmin 1)
- EIF4G3 (eukaryotic translation initiation factor 4 gamma 3)
- KDM3A (lysine demethylase 3A)
- CSNK1A1 (casein kinase 1 alpha 1)
- DNAH14 (dynein axonemal heavy chain 14)
- ACTR2 (actin related protein 2)
- ANKIB1 (ankyrin repeat and IBR domain containing 1)
- RAP2B (RAP2B, member of RAS oncogene family)
- SET (SET nuclear proto-oncogene)
- EIF4A2 (eukaryotic translation initiation factor 4A2)
- SLC4A7 (solute carrier family 4 member 7)
- EHBP1 (EH domain binding protein 1)
- RIGI (RNA sensor RIG-I)
- ZEB1 (zinc finger E-box binding homeobox 1)
- EZR (ezrin)

Decreased expression (100):
GAPDH, VIM, TMSB10, FTL, MT2A, RPL35A, GPRC5A, HLA-B, POTEF, PTMA, RPS19, SCD, HMGA1, S100A9, IFITM1, RPL28, RPS23, RPL36, ENO2, EGR1, LOC112694756, SERPINE1, RPL37A, RPS6, RPL11,
EIF1, ZFP36L1, POLR2A, HLA-A, ERO1A, PABPC1, FOSL1, RPL31, SRGN, RPS25, RPS14, FTH1, VDAC1, RPS29, ACTG1, WARS1, TNFRSF10D, PFN1, RPL9, RPLP2, MT1E, RPS15, RPLP1, TUBB4B, KPNB1,
WASF2, CENPF, PCBP2, RPS10, MAP1LC3B, MYC, RPL23, LOXL2, ISG15, RPL8, PHLDA1, TIMP1, S100A6, YBX1, PNISR, ATP5F1B, IFITM3, RTN4, LGALS1, RPL36A, PPDPF, IFI6, EIF5B, GNAS, RBM25,
SREK1, PRDX1, MIS18BP1, TP53, SRSF11, RPS21, RPS28, HSPG2, WSB1, TUBA1C, RPL38, RPS13, TOP2A, BRWD1, RPS20, PDCD5, UBE2B, ATN1, PIK3C2A, TNS3, ATF4, PPIG, FNBP4, UQCRQ, EEF1D

Gene set: Brivudine_MIA PaCa-2
Brivudine perturbation in MIA PaCa-2 cell line (Tahoe Therapeutics)
